# BRD-K07642375

Organism: Homo sapiens
Source: Harmonizome dataset LINCS L1000 CMAP Chemical Perturbation Consensus Signatures
Set type: small molecule perturbation
Association: gene-small molecule associations by differential expression of gene following small molecule perturbation
Measurement: gene expression by L1000 assay

Increased expression (3):
- GAPDH (glyceraldehyde-3-phosphate dehydrogenase)
- LSM5 (LSM5 homolog, U6 small nuclear RNA and mRNA degradation associated)
- BMP5 (bone morphogenetic protein 5)

Decreased expression (9):
- DNAJA3 (DnaJ heat shock protein family (Hsp40) member A3)
- ZNF586 (zinc finger protein 586)
- GVINP1 (GTPase, very large interferon inducible pseudogene 1)
- ERAP1 (endoplasmic reticulum aminopeptidase 1)
- DPH5 (diphthamide biosynthesis 5)
- GCDH (glutaryl-CoA dehydrogenase)
- MEF2C (myocyte enhancer factor 2C)
- ZNF134 (zinc finger protein 134)
- ATP8B2 (ATPase phospholipid transporting 8B2)
